Organism: Homo sapiens
Source: Enrichr library Gene Perturbations from GEO
Set type: genes differentially expressed after knockdown, knockout, mutation or overexpression of the named gene
Resource: http://www.ncbi.nlm.nih.gov/geo/

Up-regulated or higher (339):
RPL28, LDHA, PABPC3, TALDO1, RHOC, SELENOW, MZT2A, CTSA, PUF60, FDPS, ISG15, IL33R, BBS9, NDUFS3, TMED9, RPN2, NFKBIA, RAB13, ARF1, AARS1, ATIC, FERMT1, ADNP, IFNGR2, HNRNPA2B1,
UQCRFS1, RPL35A, TIMP1, SERPINE1, ARPC1B, LGALS3BP, SDC4, RPL26, LGALS3, CDK5RAP1, IL1B, SOD1, SQOR, MT1X, TPI1, RPS14P3, ALDH1A3, FLNB, S100A10, TP53I3, TOP1, RPS3, B4GALT5, NME1-NME2, EFEMP1,
SCAND1, TFPI2, EIF3K, RPL15, CSE1L, CCNG1, MTCH2, RNF114, HPRT1, RPS15A, FTL, SPCS2P4, TSPO, HARS1, STOML2, NDUFB1, SLIRP, GPX1, PTMA, RHOA, ERCC1, HNRNPA1P10, HMGA1, ACOT7, PSMD2,
FBL, CALM2, TMSB4X, BLCAP, CAP1, LOC100505584, PSMA6, RRM2, RPL23, DYNLRB1, RPS25, EEF1G, ANP32B, PTMAP5, PFDN5, NDUFA13, LTA4H, NDUFC2, RBM39, CDC20, RPL18, TPX2, RPS16, DUT, GMPS,
RALY, RPL19, RNH1, RPS20, COX6C, ID1, TUBB4B, GSTO1, CDK1, OAT, FDFT1, CTSC, RTRAF, LAMC2, CDKN3, ENO1, SERINC3, PDIA6, PPP1CC, LOC100507328, CDC123, RPL35, MAP2K1, KLF5, RPS11,
UQCRH, RPS14, CAPRIN2, MT1H, CTSV, RPL8, AHCY, UQCRB, TUFM, CAMLG, DRAP1, HEXB, RPL13A, STAU1, PYGB, CD9, RPL10, CD99, EIF4A1, RACK1, PFKP, IRAK1, RPL27A, RPS27L, SLPI,
EIF3F, BCAP31, HSP90AA1, IFITM2, IDI1, SNHG17, PLEK2, ANXA2, SERPINE2, PSMB6, PTTG1, GDI2, ELOB, JPT1, HK1, CFL1, RRM1, CYB5R3, HPCAL1, RPL36A, PHGDH, GPI, IRS2, RPS4X, ATP5F1C,
MIR1244-3, FHL1, CPNE1, PEBP1, RPL29, PRSS3, UBB, ERGIC3, CCT7, TSC22D1, RUVBL2, SLC25A5, SDC1, MT1E, G6PD, APEX1, AHNAK, TOMM34, HNRNPA1, PGAM1, ACTB, NOP53, RPL34, ANXA8, NDUFS5,
ILK, TBCB, PSMD8, XRCC5, RPL12, PRMT5, DDX27, RPL36, EIF6, DDX21, SLC20A1, ALDOA, NPC2, ACAT1, MIF, PMEPA1, BEX3, LAMB3, SLC25A6, ODC1, ACTN1, EIF2S2, HIGD2A, TGFBI, RPS19,
RPS9, MT2A, NDRG1, SUCLG1, DDX1, RAB5IF, DUSP5, IFITM3, SNRPA, UBE2C, TOP2A, CDCP1, MT1HL1, ACTR2, SCD, POLR2G, PPP1CA, RPS27A, EMP3, RPL36AL, RPS28, PSME2, AKR1B1, CD63, CAPN2,
S100P, EIF3E, CCNA1, NUSAP1, LGALS1, GSS, RPS15, VIM, EIF3H, GAPDH, YWHAE, EIF4A3, UGP2, RPLP2, RPL4, ATP5F1B, TRAP1, PTP4A2, PEDS1-UBE2V1, EIF3L, LAPTM4B, CCT3, PCK2, SEPTIN9, IGF2BP2,
CD59, INTS13, TKT, SARS1, IMMT, RPL3, MAPRE1, STARD7, KRT6B, GPX4, RPL11, CAB39, MT1F, SDCBP, TUBA4A, S100A6, FADS1, SH3BGRL3, PSMB4, RPL17, TMSB10, SHC1, IRF9, PHB2, RPL7A,
RPL7, RPL5, HIF1A, THBD, S100A2, MDH1, PITRM1, MYBL2, YWHAB, MT1G, CCT4, IMPDH2, RPL21, NAP1L1, ITM2B, TYMS, EMG1, RPL31, DPM1, RPS7, AP2M1, PSMC3, DDIT4, QARS, PROCR,
PDLIM1, EEF2, AKAP12, ATP5F1A, KRT19, RPS13, NDUFS2, RPL13, PRDX1, CEBPB, LDHB, MCM6, KRT14, LAMA3

Down-regulated or lower (261):
ACTG1, ADRM1, ADSL, AIMP2, ANXA1, ARPC5L, ASS1, ATF3, ATF4, ATP5F1E, ATP5PF, ATP5PO, ATP6V0B, ATP6V0C, AVPI1, BLOC1S5, BTF3, BZW1, BZW2, C6orf62, CANX, CCNC, CCNI, CCT6A, CD24,
CDC42EP1, CDC42SE1, CDH3, CDKN1A, CEBPD, CHAC1, CHCHD2, CLDN7, CLTA, CLTB, COPZ1, COX5A, COX6A1, COX7A2, COX7A2L, COXFA4, CSNK2A1, CSNK2B, CSRP1, CSTA, CTAGE8, CTNNB1, CYCS, DDX5, DEK,
DKC1, DNAJC2, DSG2, DSP, DSTN, DUSP1, E2F4, EEF1A1, EEF1A1P9, EGR1, EIF1, EIF1AX, EIF1B, EIF4H, ESRP1, ETF1, FAU, FNTA, FOLR1, FTH1P5, GADD45A, GARS1, GGCT, GHITM, GLO1,
GNAS, GNG5, GOLPH3, GPX3, GSTP1, GTF2A2, GTPBP2, H1-0, H2AZ1, H3-3B, HDDC2, HEBP2, HIGD1A, HINT1, HMGN1, HMGN2, HMGN3, HMGN4, HNRNPAB, HNRNPH1, HSP90AB1, HSPA5, HSPA8, HSPA9, HSPB1,
HUWE1, IARS1, IER2, IER3, IGF2R, IGFBP2, ITGAE, ITPA, JUND, KCMF1, KDELR2, KLF10, KLF4, KRT10, KRT17, KRT5, KRT6A, LARP1, LCP1, LITAF, LRRC59, MAP1LC3B, MAPK6, MEA1, MEST,
MORF4L1, MRPL18, MRPS17, MTCH1, MTHFD2, MYC, MYL12A, MYL12B, NARS1, NDUFS6, NELFE, NFE2L2, NFIL3, NOL7, NPIPA1, NPM1, NSA2, NUCLEOLIN, NUP153, NUPR1, NXT1, PABPC4, PALLD, PCNA, PEA15,
PERP, PFN1, PKD1P1, PLCD1, POLE3, POLR1D, POLR2J, PPDPF, PPIA, PPP1R11, PRNP, PSMA7, PTGES3, PTP4A1, PXDC1, PYCR1, RAB32, RAB38, RAC1, RAN, RHEB, RHOD, RING1, RND3, RNF138,
RPL10A, RPL13AP6, RPL14, RPL23A, RPL27, RPL30, RPL32, RPL37, RPL39, RPL41, RPL6, RPL9, RPLP0, RPLP0P6, RPLP1, RPS12, RPS17, RPS18, RPS21, RPS27, RPS29, RPS6, RPSA, RSL24D1, S100A11,
SCRN1, SEC61G, SEM1, SETP4, SF1, SF3B5, SLC25A3, SLC2A4RG, SLC38A1, SLC38A2, SLC3A2, SLC7A5, SNHG32, SNRPB2, SNRPC, SNX3, SPCS1, SRM, SRP14, SRP9, SRSF3, STK24, SUB1, TAF9, TAGLN,
TARS1, TAX1BP1, TBCA, TCEA1, TGIF1, TJP1, TMA7, TMX2, TOMM6, TOMM7, TPD52L1, TPD52L2, TPM1, TPT1, TRIB3, TRMT5, TSPYL1, TUBA1C, TUFT1, TXNIP, U2AF1, UBC, UPP1, VAPA, VEGFA,
WDR45B, XBP1, XPOT, YBX1, YBX3, YTHDF1, YWHAZ, ZFAND3, ZNF410, ZNF532, ZYX

Gene list: KRAS oncogenic KRAS mutation human GSE17643 sample 2625
Study: GSE17643
